# TRAP1

Organism: Homo sapiens
Source: Harmonizome dataset CM4AI KOLF21J CRISPRi Gene Perturbation Atlas
Set type: gene perturbation
Association: gene-gene perturbation associations by differential expression of gene A following perturbation of gene B
Measurement: gene expression by RNA-seq

TNF receptor-associated protein 1. This gene encodes a mitochondrial chaperone protein that is member of the heat shock protein 90 (HSP90) family. The encoded protein has ATPase activity and interacts with tumor necrosis factor type I. This protein may function in regulating cellular stress responses. Alternate splicing results in multiple transcript variants. [provided by RefSeq, Jan 2013] (NCBI Entrez Gene Database, 10131)

Increased expression (217):
HPX DNAAF1 EDAR FPR1 LDHC CYP2A6 PRDM7 PAPOLB TEKT2 LOC105378220 TAFA3 COX8C MUC20 SCRT2 ANKRD34A SPNS3 GPR20 PHF24 CD1D ABCC11 SOHLH1 MYL4 PRSS36 PLPP4 MS4A14
C3AR1 ACER1 F2 OR4D9 RGPD4 PRR29 SERPINC1 TLE7 IL17B NEUROD1 GPD1 GHRH ANKRD30B MNX1 TMEM52B R3HDML NPR3 NR2F1 EN1 PMCH NMUR2 WFDC13 PLA2G1B TMPRSS7 SLC39A2
CD274 CCDC116 MOV10L1 TBX20 SPDYE6 MAG NR1I3 MGAM LRRC70 PGC MIP PLEK2 CREB3L3 CCR7 S100P ATP2B3 TSHB MAP3K7CL SIGLEC9 MAGEA2 OLIG2 DMRTC1B TSPAN8 SH2D6 LY6H
TM4SF20 KRT23 PCDHB1 TNFRSF6B CAMP SCN2B OR52H1 SLC5A1 UCN BLNK BHLHA15 HRCT1 TEKT5 IL1B CIMAP1B VWA3B IFITM5 TMEM139 IFNL4 PCDHGA4 POU2AF1 CLEC4C ZNF593OS TREH MDFIC2
H4C14 FAM177B NLRP14 P2RX3 PTPN22 LY96 ZNF831 COXFA4L2 LRRN4 CSNK2A2IP PCDHAC2 KCNA7 ADAP1 TBC1D3I NHERF4 SH2D1B CIMIP3 OTOP3 NT5DC4 RBM24 TG ITGB3 LY6G6C MINDY4B TBC1D28
LRCOL1 PCDHGB4 VAX2 PATE1 TBPL2 CMTM5 SLC28A1 DEPP1 HCAR1 ZNF679 PRSS54 CCN5 FZD1 PMP2 ANGPTL8 MUC13 OR5H14 IFITM10 NOX3 TBC1D21 GARIN5B GSTT4 CFAP97D1 ADRA1B TMPRSS13
KCNK3 EBF2 KLF1 MALSU1 FCRL5 IQCN API5 CBS RELB HENMT1 JUP NAA20 PPM1E C2orf81 CDC50B ACP3 ANKRD7 CYB561D1 WDR43 ZDHHC14 VIPR1 RIMOC1 RSBN1 ARID4A MTRF1
RAB7A CLIC5 EFHD1 CAMTA1 SULT1A2 JUN ATOSB SLC68A1 GOLGA6C MYH15 KCNH4 COL11A2 SKA3 IQCF1 HTRA1 MBP CYP27B1 ALDH9A1 TCIRG1 HOMEZ COG2 SPHK1 ATP8B1 GALNT2 C21orf58
DCUN1D1 CAPNS1 S100PBP NCOA5 ZKSCAN3 NTSR1 NSUN3 TTC3 AARSD1 DPH7 NOVA1 PHAX RNF168 ZER1 EEF1A2 ARF4 OTUD6B

Decreased expression (110):
- GSTT2B (glutathione S-transferase theta 2B)
- ECEL1 (endothelin converting enzyme like 1)
- BAIAP3 (BAI1 associated protein 3)
- C19orf38 (chromosome 19 open reading frame 38)
- NTMT2 (N-terminal Xaa-Pro-Lys N-methyltransferase 2)
- ASGR2 (asialoglycoprotein receptor 2)
- DCAF4L1 (DDB1 and CUL4 associated factor 4 like 1)
- BTLA (B and T lymphocyte associated)
- RCSD1 (RCSD domain containing 1)
- FETUB (fetuin B)
- OR6B1 (olfactory receptor family 6 subfamily B member 1)
- SLC23A3 (solute carrier family 23 member 3)
- SLC26A4 (solute carrier family 26 member 4)
- CRYGB (crystallin gamma B)
- B3GNT3 (UDP-GlcNAc:betaGal beta-1,3-N-acetylglucosaminyltransferase 3)
- FAM216B (family with sequence similarity 216 member B)
- TRIM17 (tripartite motif containing 17)
- UBE2L5 (ubiquitin conjugating enzyme E2 L5)
- AKR1C2 (aldo-keto reductase family 1 member C2)
- OPRM1 (opioid receptor mu 1)
- REP15 (RAB15 effector protein)
- RBM44 (RNA binding motif protein 44)
- PLB1 (phospholipase B1)
- CNTFR (ciliary neurotrophic factor receptor)
- SLC9A2 (solute carrier family 9 member A2)
- CPHXL (cytoplasmic polyadenylated homeobox like)
- AMBP (alpha-1-microglobulin/bikunin precursor)
- CCDC17 (coiled-coil domain containing 17)
- C1orf87 (chromosome 1 open reading frame 87)
- P2RY8 (P2Y receptor family member 8)
- TMPRSS11A (transmembrane serine protease 11A)
- UPK3B (uroplakin 3B)
- SLC6A1 (solute carrier family 6 member 1)
- ANXA9 (annexin A9)
- SLC25A34 (solute carrier family 25 member 34)
- OCM (oncomodulin)
- RNF111 (ring finger protein 111)
- CRHR1 (corticotropin releasing hormone receptor 1)
- FIBIN (fin bud initiation factor homolog)
- ANKRD61 (ankyrin repeat domain 61)
- RASD1 (ras related dexamethasone induced 1)
- ETV3L (ETS variant transcription factor 3 like)
- WFDC8 (WAP four-disulfide core domain 8)
- CNR2 (cannabinoid receptor 2)
- DEGS2 (delta 4-desaturase, sphingolipid 2)
- RAP1GAP (RAP1 GTPase activating protein)
- C1orf226 (chromosome 1 open reading frame 226)
- ZBTB12 (zinc finger and BTB domain containing 12)
- TRAP1 (TNF receptor associated protein 1)
- TMEM25 (transmembrane protein 25)
- SEMA3D (semaphorin 3D)
- LTB4R (leukotriene B4 receptor)
- MT1F (metallothionein 1F)
- CCNT1 (cyclin T1)
- SCG5 (secretogranin V)
- CFL2 (cofilin 2)
- IRAK2 (interleukin 1 receptor associated kinase 2)
- SPRYD7 (SPRY domain containing 7)
- AFF2 (ALF transcription elongation factor 2)
- ARL6 (ARF like GTPase 6)
- CR1 (complement C3b/C4b receptor 1 (Knops blood group))
- CASS4 (Cas scaffold protein family member 4)
- HMGB1 (high mobility group box 1)
- N4BP2 (NEDD4 binding protein 2)
- RTRAF (RNA transcription, translation and transport factor)
- ARID5A (AT-rich interaction domain 5A)
- ZFAND6 (zinc finger AN1-type containing 6)
- SRCAP (Snf2 related CREBBP activator protein)
- RNASE4 (ribonuclease A family member 4)
- C2CD5 (C2 calcium dependent domain containing 5)
- RTP1 (receptor transporter protein 1)
- CCDC158 (coiled-coil domain containing 158)
- WWC2 (WW and C2 domain containing 2)
- SPATA32 (spermatogenesis associated 32)
- AHR (aryl hydrocarbon receptor)
- TMED3 (transmembrane p24 trafficking protein 3)
- GANC (glucosidase alpha, neutral C)
- FZR1 (fizzy and cell division cycle 20 related 1)
- SLC25A20 (solute carrier family 25 member 20)
- BMERB1 (bMERB domain containing 1)
- PPP1R16A (protein phosphatase 1 regulatory subunit 16A)
- C8orf34 (chromosome 8 open reading frame 34)
- LIMK1 (LIM domain kinase 1)
- NKAP (NFKB activating protein)
- HHAT (hedgehog acyltransferase)
- CYP39A1 (cytochrome P450 family 39 subfamily A member 1)
- ZNF586 (zinc finger protein 586)
- SUV39H2 (SUV39H2 histone lysine methyltransferase)
- CLCN1 (chloride voltage-gated channel 1)
- MOB3C (MOB kinase activator 3C)
- PLEKHA5 (pleckstrin homology domain containing A5)
- ABHD5 (abhydrolase domain containing 5, lysophosphatidic acid acyltransferase)
- BTBD9 (BTB domain containing 9)
- ZMYM3 (zinc finger MYM-type containing 3)
- PIN4 (peptidylprolyl cis/trans isomerase, NIMA-interacting 4)
- ATP5MC3 (ATP synthase membrane subunit c locus 3)
- SHISA4 (shisa family member 4)
- AGFG2 (ArfGAP with FG repeats 2)
- TCF7L2 (transcription factor 7 like 2)
- CCDC40 (coiled-coil domain 40 molecular ruler complex subunit)
- H1-3 (H1.3 linker histone, cluster member)
- OTUD1 (OTU deubiquitinase 1)
- CADM2 (cell adhesion molecule 2)
- PPDPF (pancreatic progenitor cell differentiation and proliferation factor)
- EVC2 (EvC ciliary complex subunit 2)
- FOXO6 (forkhead box O6)
- DNAAF3 (dynein axonemal assembly factor 3)
- SMG1 (SMG1 nonsense mediated mRNA decay associated PI3K related kinase)
- ADM5 (adrenomedullin 5 (putative))
- DPAGT1 (dolichyl-phosphate N-acetylglucosaminephosphotransferase 1)
